Organism: Homo sapiens
Source: Enrichr library LINCS L1000 Chem Pert
Set type: genes differentially expressed after treatment with a drug or compound
Resource: https://clue.io/

Up-regulated or higher (41):
- BIRC5 (baculoviral IAP repeat containing 5)
- DNTTIP2 (deoxynucleotidyltransferase terminal interacting protein 2)
- AAK1 (AP2 associated kinase 1)
- HBB (hemoglobin subunit beta)
- CRY2 (cryptochrome circadian regulator 2)
- EDA (ectodysplasin A)
- CCHCR1 (coiled-coil alpha-helical rod protein 1)
- ANKRA2 (ankyrin repeat family A member 2)
- BMP7 (bone morphogenetic protein 7)
- EIF4B (eukaryotic translation initiation factor 4B)
- NPRL3 (NPR3 like, GATOR1 complex subunit)
- MNAT1 (MNAT1 component of CDK activating kinase)
- CD47 (CD47 molecule)
- SHC1 (SHC adaptor protein 1)
- GAR1 (GAR1 ribonucleoprotein)
- ALOX5AP (arachidonate 5-lipoxygenase activating protein)
- CNOT8 (CCR4-NOT transcription complex subunit 8)
- CLDN7 (claudin 7)
- DNAH3 (dynein axonemal heavy chain 3)
- AURKA (aurora kinase A)
- ATN1 (atrophin 1)
- FBXO9 (F-box protein 9)
- SOS2 (SOS Ras/Rho guanine nucleotide exchange factor 2)
- ITSN1 (intersectin 1)
- TGFBR2 (transforming growth factor beta receptor 2)
- MPC2 (mitochondrial pyruvate carrier 2)
- LIMCH1 (LIM and calponin homology domains 1)
- IGHM (immunoglobulin heavy constant mu)
- MAPKBP1 (mitogen-activated protein kinase binding protein 1)
- GRN (granulin precursor)
- ATP6V0C (ATPase H+ transporting V0 subunit c)
- CES2 (carboxylesterase 2)
- CNOT3 (CCR4-NOT transcription complex subunit 3)
- BHMT2 (betaine--homocysteine S-methyltransferase 2)
- CCR3 (C-C motif chemokine receptor 3)
- CEP72 (centrosomal protein 72)
- LSM14A (LSM14A mRNA processing body assembly factor)
- FBXO11 (F-box protein 11)
- MARS1 (methionyl-tRNA synthetase 1)
- IFI44L (interferon induced protein 44 like)
- NOP14-AS1 (NOP14 antisense RNA 1)

Down-regulated or lower (19):
- ADAM17 (ADAM metallopeptidase domain 17)
- BICD2 (BICD cargo adaptor 2)
- BMP7 (bone morphogenetic protein 7)
- CACYBP (calcyclin binding protein)
- CAD (carbamoyl-phosphate synthetase 2, aspartate transcarbamylase, and dihydroorotase)
- CAPNS1 (calpain small subunit 1)
- COL10A1 (collagen type X alpha 1 chain)
- DSG2 (desmoglein 2)
- FXYD5 (FXYD domain containing ion transport regulator 5)
- HFE (homeostatic iron regulator)
- IQSEC3 (IQ motif and Sec7 domain ArfGEF 3)
- ITCH (itchy E3 ubiquitin protein ligase)
- KIAA0509
- LHCGR (luteinizing hormone/choriogonadotropin receptor)
- MPP3 (MAGUK p55 scaffold protein 3)
- PGCKA1 (PDCD10 and GCKIII kinases associated 1)
- PGGT1B (protein geranylgeranyltransferase type I subunit beta)
- PRKCI (protein kinase C iota)
- VAMP2 (vesicle associated membrane protein 2)

Set: CPC019 A375 6H-BRD-K31856043-10.0
